Gene set: LJP005 A375 24H-tozasertib-1.11
Species: Homo sapiens
Database: Enrichr library LINCS L1000 Chem Pert
Set type: genes differentially expressed after treatment with a drug or compound
Resource: https://clue.io/

Up-regulated or higher (76):
ACKR3, ACTA2, ACTG2, AHNAK2, AKR1C3, AMIGO2, ASS1, ATF3, BAX, BTG2, CA12, CCDC92, CCL20, CD163, CDKN1A, CEMIP, CHI3L1, CXCL10, CXCR4, DCN, DDB2, DUSP1, FAS, FDXR, GBP1,
GDF15, GJA1, GNA15, GPX2, GRB7, H1-2, H2AC6, H2BC12, H2BC12L, H2BC21, H2BC5, HOOK2, IER5, IFI6, IGFBP6, IL1B, ISG15, KRT23, LGALS4, LMO3, LPAR6, MDM2, MX1, NUPR1, PEG3,
PHLDA3, PLA2G4A, PPP1R3C, PRDX2, PRUNE2, PTGER4, PTPRO, RGCC, RGS1, RND3, RPS27L, S100A8, SCGB1D2, SCGB2A1, SCN3A, SDC1, SESN1, SQOR, SRGN, ST18, SULF1, TIGAR, TMT1A, TRIM22, TYROBP,
ZMAT3

Down-regulated or lower (22):
- CCL19 (C-C motif chemokine ligand 19)
- CDC25A (cell division cycle 25A)
- CDC6 (cell division cycle 6)
- CLDN10 (claudin 10)
- COL6A2 (collagen type VI alpha 2 chain)
- COL9A3 (collagen type IX alpha 3 chain)
- DTL (denticleless E3 ubiquitin protein ligase adapter)
- FAM30A (family with sequence similarity 30 member A)
- FEN1 (flap structure-specific endonuclease 1)
- FLNA (filamin A)
- GINS2 (GINS complex subunit 2)
- GPER1 (G protein-coupled estrogen receptor 1)
- LAPTM4B (lysosomal protein transmembrane 4 beta)
- LRRFIP1 (LRR binding FLII interacting protein 1)
- LTF (lactotransferrin)
- MCM10 (minichromosome maintenance 10 replication initiation factor)
- MCM3 (minichromosome maintenance complex component 3)
- MCM7 (minichromosome maintenance complex component 7)
- MELK (maternal embryonic leucine zipper kinase)
- PMP22 (peripheral myelin protein 22)
- RRM2 (ribonucleotide reductase regulatory subunit M2)
- SHCBP1 (SHC binding and spindle associated 1)
